GSE110178 2 V 7 TRANYLCYPROMINE MOUSE
Mus musculus, Enrichr library RummaGEO DrugPerturbations 2025

Study: GSE110178
Set type: genes differentially expressed after treatment with a drug or compound
Resource: https://rummageo.com/

Up-regulated or higher (809):
Il2ra, Asb2, Plekha7, Rcn1, Pdgfrb, Gata2, Col6a1, Mindy3, Il12a, Fzr1, Ehd2, Cask, Arhgap5, Alox5, Slc9a9, Cdc23, Osgep, Tjp1, Pcbd1, Perp, Cdc42bpb, Ro60, Oaf, Bmpr2, Tnfrsf10b,
Milr1, Rps6ka2, Acvrl1, Ddx4, Mctp2, Id3, Atp6v0a1, Ophn1, Hspa5, Gsap, Grik5, Ube2l6, Eif3m, Degs1, Prrg4, Sgpl1, Igfbp4, Slc46a3, Rbpms, Frrs1, Sulf2, Tnfrsf12a, Epcip, Psrc1, Rpgr,
Slc19a2, Sh2d3c, Lrrc38, Prxl2a, Grwd1, Dusp3, Tmem268, Arhgap35, Zfta, Bmp2k, Tlnrd1, Egln3, Skp2, Evi5, Eeig2, Tef, Cxxc5, Prnp, Kif1c, Adgrg1, Eml4, Trpv2, Bod1, Wdr45b, Hmces,
Pkib, Kif26b, Lcp1, Ripor1, Ywhaq, Las1l, Tmem9, Itga8, Il13, Tns1, Abl1, Pkp2, Ldhb, Lix1l, Arhgef17, Snx24, Luzp1, Tro, Tmem109, Plaur, Flt1, Cdh9, Irf8, Slc4a8, Tmem176b,
Map3k7, Bpnt1, Samd14, Dcakd, Atp2a2, Osm, Spata6, Niban2, Nhsl3, Adam9, Snta1, Fam174b, Ak1, Bsn, Bzw2, Amigo2, Gramd4, Adcy6, Selplg, Dlk1, Pros1, Abcb10, Ckap4, Dtx4, Lgals1,
Flrt2, Epsti1, Tpsg1, Muc13, Dglucy, Galnt6, Sgk3, Hoxa11, Spint1, Lyset, Gulp1, Sertad1, Plekha5, Lpin2, Dnmt3a, Igsf8, Srm, Cpa3, Ptprcap, Frmpd1, Mdfic, Inka2, Ipo4, Prdx1, Usp40,
Aaas, Nfil3, Rpgrip1, Tal1, Kpnb1, Adgrl2, Nid1, Mtap, Wdr13, Slc37a3, Arhgap32, Egfl7, Card6, Fzd5, Src, Adora2b, Impdh1, Irak1bp1, Gpam, Khsrp, Cdk2ap1, Iffo1, Csad, Slc41a3, Lgals9,
Atp1a1, Cstpp1, Ddah2, Bbc3, Anpep, Cma1, Plaat3, Fetub, Trim66, Adgra2, Reep5, Nr2c1, Ccr2, Slc40a1, Capg, Pogk, Tnfsf4, Sh2b2, Trim26, Entrep1, Btn1a1, Nudt12, Ube2o, Tln2, Qpct,
Ptms, Nsf, Fcer1a, Plp2, Pawr, Nek6, Bend4, Gja1, Cfap20dc, Whrn, Slc45a3, Ppp1r13b, Ipo9, Hyou1, Serpinb2, Crip1, Adgrl1, Serinc5, Cdkl5, C1qtnf6, Disp2, Phlpp2, Lif, Agpat4, Hmga2,
Gart, Calcrl, Tspo, Armcx4, Arid5a, Ezr, Gnptab, Tfe3, Diaph2, Kif5c, Zmat3, Pigf, Taf4b, Ube3c, Shroom3, Lpxn, Phtf2, Spats2, Mast4, Slc22a3, Nrsn2, Rprd1a, Flt3, Khdrbs3, Exoc3l2,
Rab3ip, Ano3, Msn, Zfp354c, Dse, Slc35f2, Tie1, Ctnna2, Map7d1, Tada1, Itprid2, Dnm3, Sorbs3, Pglyrp2, Adgra3, Stk39, Rgmb, Tbc1d22b, Pcbp4, Hdc, Auts2, Ntn4, Wt1, Nrcam, B3galnt2,
Tpst1, Runx2, Hdac9, B4galnt3, Myo18b, Ggact, Impact, Glp1r, Rasal2, Mtf2, Slc12a2, Clec4d, Ikzf2, Irs2, Calr, Slc44a1, Eif4a1, Ptger4, Cd2ap, Amotl1, Irf2bpl, Tmem43, Slc30a4, Specc1, Gtse1,
Ift56, Pdpn, Esyt1, Btla, Arid5b, Capn2, Plxdc2, Polk, Clcf1, Cdkn1a, Trp53i11, S100pbp, Rfx3, Rai14, Sall2, Lrrfip2, S100a6, Pgrmc2, Grm6, Itpripl1, Arhgap29, Olfm3, Sema4d, Krt23, Klk8,
Glrx3, Clu, Kazn, Tanc1, Mcf2, Rasl11a, Slc1a3, Dock10, Spry4, Cd48, Nalf1, Il6st, Sytl5, Inpp1, Uba1, Uba2, Tnfaip1, Fhl2, Pdia6, Adgre1, Eef2k, Ccdc88a, Exoc4, Slc35d1, Plxnb2, Dock4,
H1f10, Lamtor3, Spart, Fgf3, Ctsl, Col18a1, Tnik, Slc27a3, B4galt4, Inppl1, Emp1, Edem3, Ndnf, Cxcr2, Ppard, Shmt1, Pou6f1, Plscr2, Sccpdh, Klf8, Prmt1, Lzts2, Cdh2, Sec16b, Fyb1,
Slc3a2, Homer3, Tnfaip6, Rgs12, Frmd4a, Cobll1, Fkbp1a, Shank3, Cep78, Prg3, Myo16, Ahi1, Arhgap23, Epha3, Hlf, Pex6, Ccdc92, Vangl2, Camk1d, Gnai1, Procr, Gstt1, Atp10a, Rassf8, Bcl2,
Rnf10, Itm2a, Trim24, Ahdc1, Il1rl1, Zfp503, Tpm2, Nab2, Cdc42ep1, C2cd5, Myo1b, Kcnk2, Brinp1, Slc35b1, Atp6v1g1, Tmem135, Trim35, Thsd7a, Afap1l1, Celf1, Arhgef9, Smad1, Slc16a10, Frem2, Map3k5,
Pwwp2a, Slc39a14, Als2, Aff3, Cd81, Enah, Ust, Csgalnact1, Il2rg, F11r, Far2, Mef2c, Tulp4, Prkar2b, Cldn1, Aen, Zfp2, Sbk1, Slc39a8, Fam171a1, Sct, Abcc4, Tlcd4, Lypd6, Zfp521,
Rabep1, Sparc, Hip1, Krt9, Bbs1, Hbs1l, Kcng3, Faah, Tnks2, Parp3, Txndc5, Ptpn14, Bex3, Kcnk5, Samd5, Tsc22d1, Ccdc66, Nrip3, Dab2, Rsad1, Nckap1, Cep170b, Vat1l, Mfge8, Ank,
Serpine2, Jag2, Serpinb7, Fyn, Slc7a6, F13a1, Dtd1, Amot, Rasa4, Basp1, Abcd3, Spin4, Gsn, Tsen34, Tbc1d4, Foxa1, F2r, Rab38, Hmgn5, Crtap, Prune2, Pde11a, Tshz2, Golm1, Lzts1,
Col6a3, Dnajc1, Adamts3, Adam17, Rab11fip5, Clip2, Lamc1, Magi3, Slc44a2, Syde2, Zfp367, Dstyk, Hkdc1, Nectin3, Septin3, Map4k3, 2900026A02Rik, Il5, Ramp3, Gpr85, Tyms, Mex3a, Muc3a, Map4k4, Elovl4,
Syne3, Scpep1, Mns1, Dnmt3b, Ifngr2, Nlrp10, Pepd, Ston2, Pmepa1, Ddias, Parp8, Gch1, Socs1, Ercc5, Mlec, Cda, Atp9a, Ctr9, Thbd, Tarm1, Itga3, Me1, Adam8, Pcgf6, Phlda3,
Slc29a1, Erich2, Upk1b, Pgap4, Wnt2, Acvr1b, Cd9, Plxnc1, Pgrmc1, Slc39a10, Nfxl1, Gnl3l, Mycn, Erf, Kansl1l, Fzd4, Armcx2, Mmp27, Ube2e2, Rtl5, Pacc1, Mospd2, Htr1b, Smarcd1, Ccnd3,
Stx1a, Robo3, Etv5, Sh3bgrl2, Bcat1, Gabpb1, Dnal1, Zfp385a, Epb41l1, Fgfr3, Gfi1b, Tpm4, Cd34, Large2, Mak16, Acer2, Arl4c, Lmbrd1, Lratd2, Arhgef40, Lrrn3, Myo6, Dact2, Lrrc3, Itga2b,
Pdlim5, Hgf, S100a4, Cibar1, Dusp4, Fut7, Zfp1, Rhod, Capn5, Ccng1, Creb3, Cul7, Col4a1, Mamdc2, Sox13, Dcaf12, Tcf24, Dram1, Galnt7, Nt5e, Arnt2, Hs6st2, Mpzl1, Nlrc3, Ptp4a3,
Itm2c, Vim, Pip5k1b, Vps37b, Gpc1, Eea1, Tmem215, Cps1, P2ry14, Il6, Mdga1, Tmem51, Sell, Ptprk, Gzmb, Abl2, Stx3, Klhl7, Mllt6, Frzb, Nhsl1, Slc7a8, Slc31a2, Lrp1, Ephb2,
Ccp110, Sobp, Ttyh2, Cttnbp2nl, Papss2, Fst, Sv2a, Cldn12, Carhsp1, Cd55, Icam1, Skil, Kcnn4, Macroh2a2, Abcb1b, Satb1, Ctnna1, Vamp5, Tmem243, Hoxa10, Glb1l2, Bbx, Sox12, Slc35b4, Synpo,
Shfl, Hccs, Maoa, Myorg, Mpg, Hmgn1, Gli3, Trim13, Rabgap1, Agk, Shank1, Cd200, Smurf1, Dnajc10, Nmt2, Calml4, Polr1e, Tcf7l2, Tmem59, Ugdh, Cradd, Pakap, Endod1, Sec61a1, Rabgap1l,
Cnn3, Erg, Spock2, Hmgcs1, Il17ra, Eda2r, Zfp385b, Prtg, Maged1, Plek, Dbn1, Emilin2, Prkd3, Tll1, Cntnap1, Gtf3c5, Crispld2, Akt3, Extl3, Mdm2, Spry2, Orai2, Pde4d, Lpcat4, Mboat2, Rnf150,
Nkg7, Lrch3, S100a10, L3mbtl3, F2rl1, S100a9, Hectd2, F2rl2, Dph2, Iqgap2, Eomes, Ctnnb1, Cracd, Macroh2a1, Anxa1, Zhx3, Dapp1, Igfbp5, Id2, Tspan13, Dlg3, Niban1, Fbxo2, Map7, Ctdspl,
Snai2, Cd27, Elf2, Csrp1, Serpinf1, Psd3, Socs2, Hoxa7, Traf4, Zfp711, Rraga, Kank2, Csrp3, Diablo, Lmna, Bcl2l1, Cops7a, Brpf3, Penk, Fbxo17, Zscan26, Dysf, Ppa1, Rab19, Lancl1,
Zfp703, Dtnbp1, Igf2bp3, Nol4, Trps1, Csrp2, Erlin2, Osbpl3, Tnni1, Inpp4b, Inhba, Aqp9, Tacc1, Dusp16, Adgrg6, Sltm, Cd151, Aplp1, Myct1, Cyb5b, Nck2, Hs3st5, Cavin1, Slain1, Hdac6,
Tmtc2, Ddx21, Pdrg1, Mpo, Prag1, Ano10, Cmtm8

Down-regulated or lower (821):
2510039O18Rik, Aacs, Abca1, Abca13, Abca7, Abcd2, Abcg1, Abhd5, Abi3, Abtb1, Acaa2, Acad10, Acadm, Acadvl, Acap1, Acap3, Acly, Aco1, Acot7, Acot9, Acox1, Acox3, Acp5, Acsl1, Acss1,
Acta2, Actn1, Actn4, Acy1, Acy3, Ada, Adamts17, Adamtsl4, Adgre5, Adgrg3, Adipor1, Adissp, Adss1, Aebp1, Afap1, Agap1, Agap3, Agfg2, Agtrap, Ak2, Alas1, Aldh1a3, Aldh1b1, Aldh2, Aldoa,
Alox5ap, Als2cl, Ambp, Amz1, Angpt1, Aoah, Ap5b1, Aplp2, Apmap, App, Appl2, Arel1, Arhgap15, Arhgap31, Arhgap45, Arhgdib, Arhgef11, Arhgef18, Arhgef6, Arid3a, Arl11, Arrb1, Arrb2, Arrdc4, Asns,
Atf5, Atg7, Atp1a3, Atp2a3, Aurka, B2m, B3gnt8, B4galnt1, Bace1, Bak1, Bcl11b, Bdh1, Bhlhe40, Bin3, Birc2, Bmal1, Bphl, Bpifc, Brap, Bri3bp, Brk1, Ca2, Ca4, Camkk1, Camta1,
Cant1, Capn1, Capns1, Card19, Cass4, Cbr1, Cbx2, Cbx4, Ccdc69, Ccdc80, Ccdc85a, Ccdc88b, Ccm2, Ccm2l, Ccn3, Ccnb2, Ccno, Cd14, Cd300a, Cd300lf, Cd37, Cd84, Cdc45, Cdh23, Cdk5,
Cdk9, Cdkn1c, Cdr2l, Cebpa, Cebpb, Cebpe, Cenpb, Cep128, Cep131, Cep164, Cerk, Cfap57, Cfp, Chd1l, Chpf2, Chst12, Cish, Cldn15, Clec5a, Cln6, Cmpk2, Cmtr1, Cnksr3, Cnn2, Cnppd1,
Cnpy3, Coasy, Cog2, Col11a2, Col4a2, Colgalt1, Coq8b, Coro2a, Coro7, Cotl1, Cpne2, Creb3l1, Crim1, Crtc1, Csk, Csn2, Csnk2b, Cstf1, Ctdnep1, Ctdsp1, Ctsb, Ctsg, Ctsz, Cul9, Cxcr4,
Cyba, Cyfip2, Cyth1, Cytip, Dab1, Dapk2, Dbx2, Dctn1, Decr2, Dedd2, Dennd3, Depdc1b, Dgat1, Dgat2, Dgkd, Dgkz, Dhdds, Dhrs3, Diras2, Dnajc6, Dnmt3l, Dock1, Dock2, Dock5, Dock7, Dock9,
Dok2, Dok3, Dpp3, Dtx3l, E2f2, Ebf1, Ebi3, Ece1, Eef1a1, Eef2, Eepd1, Efhd2, Ehd1, Ehd4, Lbp, Eif2b4, Eif4ebp2, Elane, Elf1, Emilin1, Emp3, Entpd1, Entpd6, Epn1, Ero1b,
Esd, Ethe1, Exoc6b, Ext2, F10, F7, Fam20c, Fam78a, Fbxo16, Fbxo31, Fbxo7, Fcer1g, Fermt3, Fes, Fgd4, Fgf10, Fgl2, Fhip1a, Fmo5, Foxo4, Fry, FTL, Fut4, Fxyd5, Galns,
Galnt18, Galnt2, Gas7, Gatd1, Gca, Galt, Git2, Gla, Glce, Glis3, Glmp, Glrx, Gltp, Glyr1, Gm2a, Gmfg, Gmip, Gna12, Gnb2, Gnpat, Got2, Gpr160, Gpr84, Gpsm3, Gpx3,
Grina, Grn, Grtp1, Gsdmd, Gstcd, Gsr, Gypc, Gys1, Hcls1, Hdac7, Hebp1, Helb, Hexa, Hic1, Hip1r, Hk1, Hk3, Hmox2, Cpd, Hoxb3, Hrob, Hsd17b11, Hsdl2, Hvcn1, Ifi30,
Ifnar2, Ifngr1, Igsf6, Ikbkb, Ikbke, Il12rb1, Il16, Impa2, Incenp, Ino80b, Inpp5j, Ints12, Ints15, Ints4, Iqce, Iqgap3, Iqsec1, Irag2, Irak4, Irf1, Irf2bp2, Irf5, Itgam, Itgb2, Itih5,
Itm2b, Jade2, Jak1, Jaml, Jdp2, Jup, Kcnab2, Kcng2, Kdg4, Kdm1a, Kdm2b, Khnyn, KIAA0040, KIAA0930, Mpp1, Kif21b, Kif23, Klc4, Klhl26, Kremen1, Krtcap2, Ksr1, Lamp1, Lamtor2, Lasp1,
Lbh, Lcp2, Ldha, Ldlrap1, Lemd2, Lgals3bp, Lhfpl1, Limd2, Limk1, Lipg, Litaf, Lonp1, Lpcat1, Lpcat2, Lrig1, Lrp10, Lrrk2, Lrrn2, Lst1, Lta4h, Ly6e, Ly9, Lyl1, Lyn, Lyst,
M6pr, Macrod1, Maf1, Man1a, Man1c1, Man2a1, Man2b1, Map1lc3b, Map2k6, Map4k2, Map6, Mapk3, Mapk7, Mapkapk3, Mast3, Matk, Mcf2l, Mcfd2, Mcm3, Mcm3ap, Mcm6, Med13l, Mefv, Mfsd6, Mgam,
Mgll, Mgst1, Mgst2, Mical3, Mid1ip1, Miga1, Mindy1, Mink1, Mip, Mknk2, Mob3b, Mon1b, Mospd3, Mppe1, Mpst, Mrpl14, Mrpl19, Mrtfa, Msra, Msrb1, Mta1, Psap, Mtfr2, Mthfd1l, Mthfsd,
Mtmr3, Mtss1, Mtus1, Mvb12b, Mvp, Mxd1, Mxi1, Mybl2, Myl10, Mylk, Myo1d, Myo1f, Myo7a, Mzf1, Naaa, Nacc2, Naglu, Napsa, Nat8l, Nbeal2, Ncf1, Ncf4, Ncoa2, Ndufv3, Nedd9,
Net1, Neurl1a, Nfam1, Nfe2, Nfe2l2, Nfs1, Nherf1, Nhsl2, Nin, Ninj1, Nlrc4, Nlrc5, Nod1, Myc, Npc2, Nrg2, Nrp1, Nrp2, Nucb2, Nudt19, Nudt8, Nup50, Nxpe4, Oat, Ocm,
Odc1, Ogdh, Ogfod2, Opa1, Optn, Os9, Osbpl2, Osgin1, Oxa1l, P2rx1, P2rx3, P2ry2, Padi4, Pafah1b3, Paqr5, Parp10, Parvg, Pbxip1, Pck2, Pcolce2, Pctp, Pcyox1, Pde7a, Pde8a, Pecam1,
Pecr, Pex26, Pfkl, Pfkp, Pfn1, Pgcka1, Pgd, Pglyrp1, Pgm1, Pgp, Phactr2, Phaf1, Phf19, Phyh, Pi16, Pias4, Pigq, Pigs, Pik3ap1, Pik3cd, Pik3r6, Pim1, Pip4k2b, Pip5k1c, Pitpnm1,
Pkm, Pkn1, Pla2g4a, Plac8, Plbd2, Plcg2, Pld4, Plekha2, Plekhg3, Plin2, Plin3, Plod1, Plpp5, Plppr3, Plxnd1, Pnpla2, Pnpo, Poc1a, Poc1b, Pomgnt2, Pon3, Ppm1f, Ppp1r21, Ppp6r1, Pram1,
Prdx5, Prex1, Prickle3, Prim2, Prkcb, Prkcd, Prkcz, Prrc1, Prss57, Prtn3, Psmb8, Psmb9, Psme3ip1, Ptgir, Ptgr1, Ptk2b, Ptpn1, Ptpn22, Ptpn6, Pmp22, Pxylp1, Pycr1, Pygl, Pygo2, Qsox1,
R3hcc1, Rab11fip4, Rab37, Rab3d, Rab3gap2, Rab5c, Rac2, Rad23a, Ralbp1, Ramp1, Rap1gap2, Rarb, Rasgrp2, Rassf5, Raver1, Rbm15, Rcsd1, Rell1, Relt, Retreg2, Rgcc, Rgl1, Rgs14, Rgs8, Rhobtb2,
Rhof, Rhog, Rhoj, Rhou, Rin3, Rinl, Ripor2, Rnasel, RNASET2, Rnd1, Rnf144a, Rnf19b, Rogdi, Rpia, Rpl4, Rps4x, Rps6ka1, Rsu1, Rusc1, Rxra, Rxrb, S100a1, S100g, S1pr3, Samhd1,
Sash1, Sbno2, Scarb2, Scly, Sec14l1, Sec24d, Sel1l, Selenon, Sema3g, Sema4a, Sema6b, Sephs2, Sla, Septin11, Septin6, Septin8, Sergef, Sesn1, Sfxn3, Sgms2, Sgsh, Sh3bp1, Sh3pxd2b, Sharpin, Shmt2,
Sidt2, Sigirr, Sipa1, Sipa1l3, Sirpa, Six1, Ska2, Slc11a1, Slc13a2, Slc16a3, Slc17a9, Slc18a1, Slc20a1, Slc25a1, Gda, Slc25a44, Slc26a1, Slc26a6, Slc2a3, Slc35c1, Slc35h1, Slc39a4, Slc43a2, Slc48a1, Slc66a2,
Slc68a1, Slc7a7, Slc8b1, Slco4a1, Slitrk6, Smad3, Smarca2, Smim24, Smpdl3a, Snap47, Snapc5, Snrk, Snx18, Snx20, Sorcs2, Xdh, Sord, Sorl1, Sort1, Sp100, Spata13, Sphk2, Spi1, Spmip4, Spry1, Srgap2,
Srxn1, Stambpl1, Stat6, Stc2, Stk10, Stk24, Stk4, Stom, Stx2, Stx8, Stxbp5, Sun2, Surf4, Susd1, Svbp, Swap70, Syngr2, Synj2, Sytl1, Tap1, Tap2, Tapbp, Tapbpl, Tbc1d10c, Tbc1d22a,
Tbc1d8, Tbxas1, Tcirg1, Tcp11l2, Tdrd7, Tecpr1, Tfec, Tgfbi, Tgfbr2, Tgm2, Thbs1, Themis2, Thra, Thy1, Tifab, Timp2, Tk1, Tle5, Tle6, Tm7sf3, Tmbim6, Tmc4, Tmem106c, Tmem108, Tmem131l,
Tmem132b, Tmem229b, Tmem234, Tmem273, Tmem86a, Tmem98, Tmsb4x, Tnfaip2, Tnfaip8l1, Tnfrsf1a, Tnk2, Tom1l2, Top3b, Tpcn1, Tprn, Trabd, Trappc10, Trappc9, Trem1, Treml2, Trerf1, Trib1, Trim14, Trim6, Trim8,
Trip10, Trip6, Tsc22d4, Tspan14, Tspan32, Tst, Ttc21b, Ttc39c, Ttc7, Ttll9, Tuba8, Txnrd1, Tyrobp, Uap1l1, Uba7, Ubald2, Ubash3a, Uck2, Ucp2, Uqcrb, Uqcrc1, Uqcrfs1, Usf1, Vars1, Vash2,
Vdac3, Vegfa, Vgll4, Vit, Vps26c, Vsir, Vsnl1, Wars1, Wbp1, Wbp11, Wdr5, Wdr81, Xbp1, Xtbd1, Ythdf2, Zc3h12d, Zc3h13, Zfp516, Zfp746
